EP300 (DataSet_03_364)
Homo sapiens, KnockTF

Method: differential expression after knockdown or knockout of a transcription factor or cofactor; direction is not given

Most changed genes, in the source's order (500):
A2ML1, KLK7, SPRR2D, RTN1, KLK5, WFDC2, TCN1, EPS8L1, RAB25, SERPINB2, PRSS22, MACC1, SPRR1B, ESRP1, ELF3, PNLIPRP3, SYT14, KRT6B, POSTN, SULF1, IL1RN, S100A14, ANKRD1, FUT3, CDH1,
CRB3, LAD1, VILL, FBN2, HSH2D, PRR15L, KLK6, ST6GALNAC5, DCN, ART3, AP1M2, OCLN, BSPRY, TMEM125, UCA1, MGP, C1orf116, TMPRSS11E, DYSF, DENND1C, SLFN11, SRGN, HS3ST1, ANK2, FXYD3,
KRT13, SAMD5, SLC13A3, SCEL, SACK1B, PIK3C2G, FGFBP1, SDC2, CLDN7, AZGP1, STAC2, WNT5A, KRT15, TP63, ARSD, IL1R2, RYR2, PROS1, RNASE7, ATOH8, MARVELD3, STK32A, IRF6, VTCN1, PRSS8,
ZNF750, DSG3, PROM2, CPLX1, SMAD6, KRT23, UBE2L6, LIPK, GOLGA7B, EPN3, GRHL2, PDE4B, TMCC3, NPR3, SLC27A6, SPINK5, ENPP2, NKX1-2, OVOL2, AGR2, TRAF3IP3, DAPP1, SVEP1, FAT2, ESR1,
PPFIBP2, PHF21B, SAMD11, PTGS2, SLC6A14, GPX2, KRT9, MAP1B, PTAFR, COL17A1, SCARA3, CALB2, CXCR1, EPHA1, GDPD3, ATF7IP2, IL32, MAL2, NCCRP1, RARRES1, CGN, PCDH1, TNNI2, CDC50B, ATAT1,
ABCA3, KRT16, SLCO1B3, GGT5, TMC5, FBN1, EHF, MPZL2, ALDH1L2, ITGB6, SOX5, HBEGF, LMTK3, CRCT1, TSNAXIP1, REEP2, MFNG, TACSTD2, MIA, ANO1, HAS2, KLHDC8B, SERPINA3, NOD2, EPCAM,
ERBB3, APLP1, MRC2, MN1, CD82, KBTBD11, TMT1B, IRS1, CREG2, ZFYVE28, PDLIM3, DPY19L2P2, MUC5B, KRT19, TLE6, SYNGR1, MAP7, RAET1L, FRMD3, DSC2, IL13RA2, LRAT, SPATA6, STX19, SYN1,
ME3, DTX1, TC2N, CLDN9, GJA5, FAT4, PTHLH, LY6G5C, ADAM8, IL24, ANGPT1, ZEB2, ESAM, ZNF681, HHEX, B3GNT3, MYO5B, ANK1, POU2F3, IGFBP4, SDCBP2, AR, MARCO, CSF2, EGR2,
P2RX7, ST6GALNAC2, ABCA6, PPM1H, IGFBP2, SLC43A1, B4GALNT1, TTC9, GNAZ, RASL10B, KRT6A, CCDC158, ARHGEF38, SYNPO, TAGAP, GPNMB, TG, VCAN, SLC47A1, ST6GALNAC3, SYT16, TPRXL, SULT1B1, PCYT1B, CDH3,
GRHL1, TSPAN1, ADAP1, RASAL1, ZNF606, KLC3, MMP2, FMN2, GDNF, FCGBP, LLGL2, RGMA, LAMA3, MDGA1, TNS1, RIMS2, HTRA1, PRRT4, IFITM2, IGFL2, BIK, ALDH3A1, COL6A1, TUBA1A, PDE9A,
CD24, SYDE1, SYT8, CBLC, SYT11, GREM2, TLL1, MRAP2, VNN1, GPR173, FABP4, PGM5, DHDH, UGT1A7, SAA2, CEACAM1, BDNF, CYP24A1, COL6A3, XDH, ABCD2, TRPV3, FBLN5, TMC4, ORAI2,
PAPSS2, NR2F1, TOX2, LTBP1, HLX, WFDC3, FST, LEMD1, SIRPB2, TMEM40, SUSD5, SAA1, GCA, GAL3ST4, PTPRR, SACK1E, PMP22, CHRM3, EML1, MYH16, WNT7B, ANKRD35, AFF3, CXCR4, CAMK1,
RBM46, FBXO43, PIK3AP1, TTYH2, SERPINB3, RASSF2, NPTXR, ADAMTS1, ARL4C, SNED1, PAPPA, SLC2A6, S100A9, PDGFRL, ZEB1, AQP3, KRT17, DIO2, AFAP1L2, ITGB3, IGSF9, RHOU, LRP1, CLMN, MDFI,
TYRP1, IVL, GGT8P, C2orf66, MPP4, ADAM23, SLC11A1, ZMYND10, HHIP, CAPSL, PPP2R2B, ZFP57, APBA1, C10orf95, CYP19A1, CT62, NPW, PRSS27, CCDC102B, TIPE3, S100A2, PRSS12, SLC45A1, CSPG5, BLNK,
VASH1, FA2H, KCNB1, PHACTR3, COL9A3, HEG1, P2RY2, PCDHA6, LRRC56, KCNAB2, CD70, S1PR3, OASL, ANXA6, TMEM37, IRX6, INHBA, HMGCS2, SHISA2, STOX1, ZNF287, EPPK1, PI3, GCNT3, CLGN,
ATP8A2, GAB3, COL18A1, ST3GAL5, CCDC106, ATP6V1G2, LY6G6C, RAB40A, C8orf34, ALDH1A1, P2RY6, MMP1, GGT6, SERPINB4, GGN, MIR641, KCNJ15, ZBED2, PRR16, ACSS1, TRIM29, ARL14, CRIP2, KCTD14, DBNDD1,
DNAJC22, PADI1, TP53I11, ZNF185, PLA2G7, CORO2B, PAK6, PDE10A, GABRQ, IFI44L, SERPINE2, KIF7, SCN1B, SEMA7A, LCP1, ZSWIM5, NR3C2, NEURL1B, RGL1, NRP2, TINAGL1, VAV3, JUP, TGFB1I1, MXD4,
PCDH9, SFRP1, KLHDC7A, GIPC2, NFASC, LBX2, POLN, ATP8A1, KIF4B, ZFP2, DGKI, POU5F1B, ENHO, KRT6C, RDH5, NXN, GSDMA, MMP9, EYA2, GMFG, SPP1, TGFBR3, FAAH2, SP8, MAST4,
PLCL2, C3orf18, SLC2A12, COL4A4, TNFRSF11B, TRPV2, CA2, NWD1, PLA2R1, DEFB1, KCNMA1, AKR7L, APOD, TREM2, NLRP10, RGS11, C10orf90, PCBP3, FHL1, MYH15, KRT8, CTSS, ARHGEF25, RAB3A, CAPN5,
LAMB3, SEMA3D, CASZ1, ACTBL2, NLGN2, NBEA, PRICKLE1, DCLK1, DNAJC12, PRKAR2B, EDN2, RAB11FIP4, HNMT, FOXC2, ANO9, VGLL3, ESPN, SLC30A3, UCN, TCF7L1, UNC5A, SOBP, RAB9B, SHC3, CRAT
